SRRM3
Homo sapiens, Harmonizome dataset CM4AI KOLF21J CRISPRi Gene Perturbation Atlas

serine/arginine repetitive matrix 3 (NCBI Entrez Gene Database, 222183)

Set type: gene perturbation
Association: gene-gene perturbation associations by differential expression of gene A following perturbation of gene B
Measurement: gene expression by RNA-seq

Increased expression (218):
SPMIP7, MMRN1, CBX8, MAEL, SLC17A8, UGT1A8, CDHR4, MUC1, CD300LF, SLC26A4, TBX10, C7orf57, IRF8, GATA3, TEX53, SMIM31, GAB3, DNAJB13, NHLRC4, TNFRSF19, CAMK2B, SRL, HABP2, LIPC, MSX2,
PTTG2, IDO2, PCDHA8, LIX1, IL31RA, DMP1, MAP1LC3C, TPBGL, OLIG2, ADH1A, FABP4, ASPA, GIMAP6, TPSD1, ABCG5, LRRIQ4, GFAP, PTH2, OR2AG1, SOX1, TXLNB, IYD, TSGA13, TNNT3, HYAL4,
AZGP1, ADTRP, MISP, LOC114841035, GASK1B, TOMT, TMEM275, ALPG, ANGPTL8, HAO2, GBP1, ZNF728, TBXT, CIROP, GNG14, MINDY4B, LY6L, EZHIP, ACP4, H2AC1, PPDPFL, SPEM2, ST6GALNAC2, SPI1, SPATA31C2,
OR9H1, CDK5R2, PIWIL1, CREB3L3, LRRC71, SLC9A4, BHLHA9, TLR8, ALG10B, C6, TAF9B, MYL10, SPATA22, CLEC6A, SDR16C5, HNF1A, GDF9, VCX3B, CXCL14, OVCH1, DRD5, KLK11, ZP2, CFAP47, ACKR1,
VNN2, PRPH, SAMD9, HHIPL2, KCNV1, GPBAR1, SCUBE1, DLX2, CTSF, SLC34A3, FNDC8, ARHGAP20, PSKH2, IL36R, URAD, SPINK9, F2RL3, WNT7B, GML, KLHL41, QNG1, MUC15, HHATL, BTNL3, KLHL1,
SUPT20HL2, TMPRSS12, TGM7, ELAVL4, TSPAN19, MEIS1, PFN4, SLC10A5, GRIFIN, STEAP4, ADAM18, RXRG, MAS1, EOMES, C22orf31, GOLGA8M, CHST5, ABRA, IFNE, C5AR2, SLX1B, ZPLD1, MYOZ2, ISLR2, TRIM58,
AMT, TAMALIN, URM1, TBX6, ZEB2, CCNI2, ATP5MK, PGA5, CCDC78, CAMK1G, TSGA10IP, VPS25, ASB6, SEMA3D, ASGR1, MRPS2, SLC25A26, MT1E, H2AC11, NFYC, KLHL9, ANKRD42, CLPTM1, CIAPIN1, H4C3,
SPMIP2, LIPG, POLR3F, SLC2A1, SP6, ECHS1, ZRSR2, PCDHGC3, CYCS, FBXL20, LEMD3, GNG8, CD68, TMEM86A, FERMT3, MYCL, PXT1, RRBP1, CFAP54, C8orf88, TBC1D7-LOC100130357, PROSER2, TXNDC16, SPPL2A, TIPARP,
GDAP2, AKAP17A, MUC12, PRADC1, PLAAT3, CNOT6L, MSMP, ALDH9A1, LRRTM3, ALDH3A2, INTS9, UNC13A, RPL18A, ZNF420, RTCB, STOML1, SLC22A15, PPP6R3

Decreased expression (103):
TFPI, PCDH12, CARD14, CHCT1, GALNTL6, TMEM272, SFTPB, VWA3A, IZUMO4, CORO6, HHEX, CLRN1, AGTR1, SLC37A2, STAP1, CCDC152, SCNN1G, SIDT1, P2RX3, LPAR5, ZAR1, OTP, PLA2G2A, RSPH4A, LMNTD2,
CEP83, SLCO1C1, ITIH2, CHRNA10, LAMP5, PTPN20, APOBEC4, GTF2A1L, SLC28A2, MYOCD, DXO, CCDC167, NGFR, PPARD, DNAJA4, SIPA1L3, KNTC1, SRGAP3, TMEM236, PCDHB4, S100Z, NUDT17, TPTE2, SGK2, ARL6IP6,
BRD7, PPIB, NFYA, MSI1, PRH1, CCNK, PLXNB2, TBC1D16, COL9A3, NKTR, SLC39A14, EMID1, CDCA2, DPF2, MADCAM1, DYDC2, TSPAN10, SMTNL2, MAPK14, H3C12, INSL6, SP110, ATAD3C, SULT1A1, COXFA4,
IMMP2L, CCDC150, TRPC7, ZNRD2, NECAB2, NTSR1, PCDHGA12, P2RX7, KCNMB1, ARHGAP40, CYP2C18, CYP2A13, C11orf96, FUNDC2, ZNF605, MIER3, WASL, C8orf82, GNAZ, SSH3, SORBS1, ANAPC15, SDCBP2, PANX1, ALKBH5,
KMT5A, MICALL1, ZSCAN23
